Organism: Homo sapiens
Source: Enrichr library LINCS L1000 Chem Pert
Set type: genes differentially expressed after treatment with a drug or compound
Resource: https://clue.io/

Up-regulated or higher (59):
YWHAE, AGRN, HECW1, NPDC1, RPA1, ABCB6, CDC14A, IFRD1, WNT7A, LDLRAP1, ZNHIT6, ABR, NRTN, SPINK2, NCR3, NOX4, ERG28, LARP1, ZWILCH, NRSN2, MTCL1, ZNHIT2, IFT22, PGAM1, REEP4,
KIAA0753, PLXDC1, MEIS3P1, BID, WSB2, BAHCC1, CLIP1, GART, TAF1D, RFPL2, MAP2K2, ATP5F1D, DNAJC6, MTMR7, RFX1, KRT5, C6orf62, ZNF79, P4HA2, ZNF787, GDI2, ATP1A1, ZNF783, PTGDR, GPR85,
SOX11, CCND2, NBR1, ELOVL5, ZNHIT3, ANGEL2, DYRK2, PLP1, PKLR

Down-regulated or lower (38):
ADCY2, ADSL, AGFG2, AKT1, ALDH9A1, ALDOA, ALX3, AMZ2, APBA2, BEX4, BTD, CASKIN2, CD163, CDKN2D, CLDN7, CLEC1B, CMAS, DKFZP434A062, DRC4, ELAVL1, EPS8, EXOSC5, GNAS, HSPH1, HTATSF1,
IGFBP1, KIF18B, KLHL21, MAU2, MRPS2, MYCBP2, NPBWR2, NR3C1, PIK3C2B, PMP22, RELB, SIRT3, TAF4

Gene list: CPC005 A375 6H-ly-294002-10.0
